Organism: Homo sapiens
Source: Enrichr library L1000 Kinase and GPCR Perturbations
Set type: genes differentially expressed after knockdown, knockout, mutation or overexpression of the named gene
Resource: https://clue.io/

Up-regulated or higher (300):
AAMDC, ABCA5, ABCG4, ABI3BP, ABO, ADAM29, ADGRB3, ADGRG3, ADRA2C, AGFG2, AGO4, AKAP4, AKIRIN2-AS1, ALDOAP2, ALPI, AP4M1, APOBEC3F, ASIC2, ATF2, ATF7IP, ATRX, ATXN3, BAIAP2L2, BBS9, BCL2,
BHLHE40, BIN3-IT1, BMP3, BNIP3, BPY2, BRDT, BRSK2, C14orf93, C1QL1, C22orf46P, CACNA1G, CADPS, CARD8, CASS4, CCDC91, CCR4, CD226, CEP162, CEP41, CFAP410, CFAP68, CFAP74, CHEK2, CHRNA10, CHRNA6,
CHRNB4, CHST8, CLCN1, CLOCK, CNTLN, CNTN5, CNTN6, CNTNAP3B, COQ8A, CRTAP, CRYGC, CSN2, CTAGE1, CYP2U1, DAB1, DCAF7, DMC1, DNAAF1, DNAH2, DNAJC28, DPY19L1, DPY19L1P1, DTNB, DUX4L8, DZIP3,
E2F2, EFCAB6, ELAC1, EVI5, F2RL2, FAM149B1, FAM182A, FAM182B, FAM66D, FARS2, FBXL2, FCAR, FGF22, FGF23, FMO6P, FN3K, FOXA2, FOXD3, FOXH1, FOXL1, FOXO4, GAB1, GABARAP, GABRA6, GARNL3,
GARRE1, GATB, GCNT4, GHSR, GJA3, GLP1R, GLP2R, GPATCH8, GPR45, GPR75, GPRASP3, GRIK1, GRIN2C, GRK4, H2BC11, HDAC6, HELZ, HESX1, HEXA-AS1, HIC1, HIF3A, HMGN5, HOXA2, HTN3, ID2B,
IFNA1, IFNA6, IGF1R, IGLV6-57, IL10, ITGB8, ITPR2, JHY, KCNA10, KCND1, KDM4D, KIAA0753, KIF25-AS1, KLF17P1, KLHL35, KRT19P2, KRT36, KRT84, KRTAP2-4, KRTAP4-7, L3MBTL1, LAMB4, LIG3, LINC00260, LINC01587,
LMX1B, LOC100129648, LOC100130741, LOC100287483, LOC100294145, LOC441204, LOC646934, LRCH1, MAP6D1, MAST1, MATN4, MCF2, MCF2L2, MLLT11, MLNR, MMP16, MPC2, MSH3, MTHFD2, MTRF1L, MYLK, N4BP2L2, NAALAD2, NAG18, NBR2,
NEURL1, NFYA, NPHP1, NR6A1, NRF1, NSUN7, OPA3, OR11A1, OR12D2, OR7A10, P2RX3, PADI4, PAK1, PAX8, PCDHA10, PCNX1, PCYT1B, PDE6A, PDE6H, PDE7B, PDIA2, PHF24, PHF7, PKD2L2, PKNOX1,
PKNOX2, POFUT1, PPBPP2, PPEF2, PPFIA3, PPP4R4, PRDM8, PREX2, PRMT8, PROC, RAB33B, RAB9BP1, RALGAPB, RAP1GAP, RAPGEF1, RASGRF1, RBP3, REPS1, RGS12, RNF185, RNF32, RNF8, ROM1, RORB, RPL19,
RPL39, RPL39L, RPS23, RPS27, RPS28, RPS2P45, RSF1, RUNDC3A, SAYSD1, SCAND2P, SCAPER, SESN1, SHANK2, SHCBP1L, SHH, SIGLEC8, SIRT5, SLC15A1, SLC1A6, SLC24A1, SLC2A4, SLC35B1, SLC4A10, SLC9A3, ST20,
ST3GAL2, STX11, STX2, SUPT20H, TAAR2, TACR1, TAF4, TAS2R14, TAS2R4, TCL6, TDRKH, TLX1, TMOD2, TMUB2, TNN, TNR, TNRC6B, TP53AIP1, TP53TG5, TRAPPC10, TRBC2, TRMT44, TRMT9B, TRPC2, TRPC3,
TRPM1, TSBP1, TSC22D3, TTBK2, TTC12, TTC21B, TTLL5, TTTY2, UNC93A, USH2A, USP39, VPS37A, VWA7, WDFY3, WDR59, WSCD2, ZBTB14, ZMYND8, ZNF205-AS1, ZNF407, ZNF550, ZNF613, ZNF780B, ZSWIM1, ZXDB

Down-regulated or lower (300):
ELK4, ZIC4, ADAMTS8, NIPAL2, RPL37, SPPL2B, ACVR1B, TESPA1, TRPC7, ADRB1, MTO1, DENND6B, MIER2, KRT76, KCNA1, DPF1, GRIK3, SDC1, CRB1, YWHAH-AS1, NCKIPSD, RPS6, LOC100506571, SLC1A7, ABCB9,
TFAP4, EXOSC2, OR6A2, GPR135, H6PD, DDX47, MGAT5, WNT6, LRRC14, PIGO, POFUT2, RPLP1, GRM8, RPS18, BMP10, FASTK, OR1G1, GPR137, CCNK, RPL12, GPATCH4, RPS12, GAD2, ASB7, FSHR,
LOC100093698, SEC14L3, TTPA, PRKN, CORT, GRIK4, DNAJA3, FAM204A, BMP8A, NIN, WDR4, HTR1D, LOC729799, GLUD2, HTATSF1, RPL32, PIDD1, CRACDL, DCLK2, PLSCR2, DDAH1, MAS1, LGALS4, ATOSB, UBC,
PGAM1, CNNM2, GPR6, RUNX2, VIPR2, GAS8-AS1, CFL1, OR1F2P, KRT37, CHRM5, PEX5, AMELY, RPL41, SCRIB, KLK15, LMTK2, RPL27, PRDM16, PLA2G5, CPSF1, RXFP3, TOP3B, GRIN2B, CACNG2, SFT2D2,
CDC40, TAOK2, MINK1, TTC4, AAGAB, SBF1, ARK2N, CPNE6, CASP10, AGPAT3, RHOG, ASIC3, C3orf36, URB1, ADRA1A, DTX2P1-UPK3BP1-PMS2P11, CDON, PHF2, PUF60, GJD2, HTR6, ANGPT4, NOC4L, LMF2, CHAT,
TAF1, RPS13, ABRAXAS2, RPL9, OR2S2, SENP3, SOX2, ABCF1, GGA3, PLEKHM2, PRDM9, LZTR1, EEF1A1, RPL23A, LRIT1, LILRA5, SRCAP, GJA5, ADAMTS12, MFN2, CHRNA4, EFR3B, TARBP2, RPP38, RHPN1-AS1,
RGSL1, TXNRD1, KRT38, ASIP, RPL30, GALR3, MAGEC3, MASP2, DRD1, PRAMEF12, LGALS13, MVK, MTMR10, PLA2G2E, AP4E1, KCTD13, TEX15, PCDHB1, THTPA, RPS3, RPL21, RNF40, IPPK, KREMEN2, NR2F6,
RRH, ACTR1A, C1orf159, SLC9A2, GPAA1, TACR2, ACKR2, NECAB2, SIRT6, RPL7A, TPT1, ESS2, KLHL26, NTN1, CXXC1, MAPK4, RBM34, HECW1, NPFF, OR12D3, RPL13A, BTRC, TAS2R3, GUCY2F, P2RX2,
CEP170B, CRYGB, ULK4, GGTLC2, TCP10L3, KCNIP2, GOLT1B, GRIP1, RPL24, USP22, CRYGA, EFNA2, PDYN, CHD4, GIPR, CD2BP2, IAPP, IFNA4, FRMD1, FOXE3, MAPK11, RPS3A, RECQL5, PPIL6, HSF4,
SLC5A4, GSTM4, TRAPPC9, MEIS2, FGF16, IP6K1, IDS, HGH1, LOC257152, MAU2, ALX3, HOXA10, NCR2, TRMO, GABRQ, HS3ST3B1, CAST, ARHGEF38, P2RY4, SENP5, RPUSD2, HSF1, PRAMEF10, MC3R, AZGP1P1,
INHA, SLC5A7, CEMP1, RND3, C8A, RPS4X, COLQ, PPIL2, DHDDS, HCRTR1, APOL5, GMEB2, FBXL18, TAB1, MCHR1, IMPG2, MCM3AP, GOLGA8G, ARHGEF2, ATG4B, GPR32, TCF3, OPRL1, MYO7B, EDRF1,
SPMAP2, OR2B6, ARHGAP1, C19orf73, ZNF460, PATZ1, ZNF282, RPL6, TMEM222, CACTIN, RRP9, KRTAP5-9, TNFSF11, RPS24, CACNG5, ABCC9, DNAJA4, KLF15, DYRK1A, POLRMT, GABRA4, DIAPH2-AS1, SLC52A2, AGGF1, TES

Gene list: TYK2 knockdown 96h HT29
